Entecavir (monohydrate)_COLO 205
Homo sapiens, Harmonizome dataset Tahoe Therapeutics Tahoe 100M Perturbation Atlas

Entecavir (monohydrate) perturbation in COLO 205 cell line (Tahoe Therapeutics)

Set type: drug perturbation
Association: gene-drug perturbation associations by differential expression of gene following drug perturbation
Measurement: gene expression by RNA-seq

Increased expression (100):
- HSP90B1 (heat shock protein 90 beta family member 1)
- MBNL2 (muscleblind like splicing regulator 2)
- PDIA3 (protein disulfide isomerase family A member 3)
- FNDC3A (fibronectin type III domain containing 3A)
- HSPA5 (heat shock protein family A (Hsp70) member 5)
- B4GALT5 (beta-1,4-galactosyltransferase 5)
- PTBP3 (polypyrimidine tract binding protein 3)
- GFPT1 (glutamine--fructose-6-phosphate transaminase 1)
- RHOBTB3 (Rho related BTB domain containing 3)
- MACC1 (MET transcriptional regulator MACC1)
- UBR2 (ubiquitin protein ligase E3 component n-recognin 2)
- P4HA1 (prolyl 4-hydroxylase subunit alpha 1)
- BCLAF1 (BCL2 associated transcription factor 1)
- RNF149 (ring finger protein 149)
- ERO1A (endoplasmic reticulum oxidoreductase 1 alpha)
- TXNIP (thioredoxin interacting protein)
- CCNL1 (cyclin L1)
- CPEB4 (cytoplasmic polyadenylation element binding protein 4)
- AKAP9 (A-kinase anchoring protein 9)
- DSCAM (DS cell adhesion molecule)
- ZMYM2 (zinc finger MYM-type containing 2)
- ABHD2 (abhydrolase domain containing 2, acylglycerol lipase)
- MEIS2 (Meis homeobox 2)
- RNF43 (ring finger protein 43)
- EHF (ETS homologous factor)
- P4HB (prolyl 4-hydroxylase subunit beta)
- RUNX1 (RUNX family transcription factor 1)
- IFNGR1 (interferon gamma receptor 1)
- TOP2A (DNA topoisomerase II alpha)
- STK24 (serine/threonine kinase 24)
- CD46 (CD46 molecule)
- AHI1 (Abelson helper integration site 1)
- DNAJC3 (DnaJ heat shock protein family (Hsp40) member C3)
- PTEN (phosphatase and tensin homolog)
- B2M (beta-2-microglobulin)
- CANX (calnexin)
- GOLGA4 (golgin A4)
- ACBD3 (acyl-CoA binding domain containing 3)
- RAB1A (RAB1A, member RAS oncogene family)
- EPS8 (EGFR pathway substrate 8, signaling adaptor)
- DSTN (destrin, actin depolymerizing factor)
- TM9SF2 (transmembrane 9 superfamily member 2)
- NAMPT (nicotinamide phosphoribosyltransferase)
- RBM39 (RNA binding motif protein 39)
- ELF3 (E74 like ETS transcription factor 3)
- MAN1A1 (mannosidase alpha class 1A member 1)
- PPP1CB (protein phosphatase 1 catalytic subunit beta)
- SUCO (SUN domain containing ossification factor)
- USP3 (ubiquitin specific peptidase 3)
- RBPJ (recombination signal binding protein for immunoglobulin kappa J region)
- ZMYND8 (zinc finger MYND-type containing 8)
- TM9SF3 (transmembrane 9 superfamily member 3)
- SEC31A (SEC31 homolog A, COPII component)
- GPRC5A (G protein-coupled receptor class C group 5 member A)
- SBF2 (SET binding factor 2)
- SREBF2 (sterol regulatory element binding transcription factor 2)
- NRIP1 (nuclear receptor interacting protein 1)
- COPA (coat protein complex I subunit alpha)
- NCKAP5 (NCK associated protein 5)
- COG6 (component of oligomeric golgi complex 6)
- CMPK1 (cytidine/uridine monophosphate kinase 1)
- UFM1 (ubiquitin fold modifier 1)
- SEC61A1 (SEC61 translocon subunit alpha 1)
- PHC3 (polyhomeotic homolog 3)
- ZNF148 (zinc finger protein 148)
- DIAPH3 (diaphanous related formin 3)
- MON2 (MON2 regulator of endosome-to-Golgi trafficking)
- UBL3 (ubiquitin like 3)
- GAPDH (glyceraldehyde-3-phosphate dehydrogenase)
- YWHAZ (tyrosine 3-monooxygenase/tryptophan 5-monooxygenase activation protein zeta)
- MBOAT2 (membrane bound glycerophospholipid O-acyltransferase 2)
- ZDHHC20 (zDHHC palmitoyltransferase 20)
- EIF1 (eukaryotic translation initiation factor 1)
- TMEM263 (transmembrane protein 263)
- ZNF292 (zinc finger protein 292)
- TMEM51 (transmembrane protein 51)
- HELZ (helicase with zinc finger)
- ESYT2 (extended synaptotagmin 2)
- KLF3 (KLF transcription factor 3)
- UBAC2 (UBA domain containing 2)
- ARHGAP5 (Rho GTPase activating protein 5)
- BHLHE40 (basic helix-loop-helix family member e40)
- TFG (trafficking from ER to golgi regulator)
- FTH1 (ferritin heavy chain 1)
- TMEM165 (transmembrane protein 165)
- RALGAPA2 (Ral GTPase activating protein catalytic subunit alpha 2)
- PIK3C2A (phosphatidylinositol-4-phosphate 3-kinase catalytic subunit type 2 alpha)
- ESRP1 (epithelial splicing regulatory protein 1)
- SCD (stearoyl-CoA desaturase)
- ARID4B (AT-rich interaction domain 4B)
- CREB3L2 (cAMP responsive element binding protein 3 like 2)
- ERC2 (ELKS/RAB6-interacting/CAST family member 2)
- GRAMD2B (GRAM domain containing 2B)
- HIF1A (hypoxia inducible factor 1 subunit alpha)
- TMEM87A (transmembrane protein 87A)
- SPATS2L (spermatogenesis associated serine rich 2 like)
- RBM26 (RNA binding motif protein 26)
- GORASP2 (golgi reassembly stacking protein 2)
- CALR (calreticulin)
- IL20RA (interleukin 20 receptor subunit alpha)

Decreased expression (100):
INTS6 CYP3A5 DNAJC15 RNF213 EPSTI1 GMDS RIGI STAT1 SP100 HCN1 NPSR1 PLSCR2 STS ANXA2 PARP14 ARHGAP26 SQSTM1 MX2 ZSWIM6 SYNE2 XAF1 MX1 TPT1 PRKCA CHST11
RSAD2 LMO7 TSHZ2 GCLC SMAD3 CATSPERB OAS2 TRIO DDX60 EXT1 NABP1 DDX60L AREG VCL EGR1 LAMA4 ANKRD10 POF1B MAML2 IFIT3 RAB7A IGF1R CTNNA1 UBAP2 NFAT5
LYZ ACTG1 CEMIP ARHGEF38 FBXO39 PLSCR1 HNRNPA2B1 SLC16A3 AGAP1 DSCAML1 EIF2AK2 TM4SF19 MUC20 TNS4 LPP IFIH1 IFI6 EPB41L1 IMMP2L SAMD9 PLA2G2A NAALADL2 CUX1 EFNB2 GULP1
SDC4 ARHGAP27 ERN1 LCN2 MSI2 IFIT2 SEMA4B PMP22 SAMD12 FHIT CSTPP1 SLC38A2 SPIDR PKM EPHB2 ZC3HAV1 DOCK1 MCU ZHX2 IFI27 KYNU MAP7 NCOA7 ATP11A MYH14
